Organism: Mus musculus
Source: Enrichr library RNA-Seq Disease Gene and Drug Signatures from GEO
Set type: genes differentially expressed between conditions of a GEO RNA-seq study
Resource: http://www.ncbi.nlm.nih.gov/geo/

Up-regulated or higher (499):
Plscr1l1, 1700113H08Rik, 1700128F08Rik, Cimip5, 4921513I03Rik, Potefam3e, 4930512M02Rik, 4932414N04Rik, 5730480H06Rik, 9330159F19Rik, 9930111J21Rik2, A930011G23Rik, AA623943, Abcc2, Abcd4, Abhd4, AC132444, AC182748, AC233742, Acer2, Acer3, Adamts12, Adcy10, Adh1, Ahdc1,
Ahr, Alg14, Anapc10, Ank2, Ank3, Apol7b, Areg, Atpsckmt, Treml6, Basp1, Bcl2, Bcl2a1d, Bcl2l2, Bdnf, Bglap3, Bhlhe40, Brca2, Bzw2, C920009B18Rik, Calca, Caps2, Card9, Cbll1, Gm57858, Ccdc34,
Ccdc7b, Ccl1, Ccl20, Ccl5, Ccn2, Ccr7, Cd200r2, Cd300ld3, Cdc73, Cdh13, Cdk14, Cdkl1, Cdkn1a, Ceacam20, Cenpi, Cep97, Cfap20, Cfh, Chd7, Ckmt1, Clca1, Cldn7, Clec1a, Clec4a2, Clec5a,
Cnrip1, Cntd1, Cntnap4, Cops7b, Cr2, Crem, Crh, Crxos, Csrnp1, Ctla2a, Ctnna2, Cul4a, Cyp2j5, Cyyr1, D130007C19Rik, Dbt, Dcaf6, Dcx, Dennd1b, Dgat1, Dhrs4, Dido1, Dlgap2, Dnase2a, Dock3,
Dpf1, Dpp6, Drc1, Dtl, Dusp1, Dusp10, Dusp16, Dusp2, Egr1, Eif2ak3, Elf1, Emsy, Enpp4, Epas1, Eps8, Eral1, Ermap, Evl, F830016B08Rik, Fam217a, Fastkd1, Fastkd3, Fcer2a, Fhl3, Fndc5,
Fnta, Foxp3, Fst, Fxr2, G530012D18Rik, Gabra2, Gabrb1, Gadd45b, Gadd45g, Galnt5, Gas2l3, Gata2, Gata3, Gk5, Glipr1l1, Glrb, Glrx2, Csnk2a1-ps3, Hdac1-ps, Erhrt-ps, Gm10222, Vmn2r47, GM10720, Gm10780, GM10800,
Gm11231, Gm11411, Gm11434, Gm12035, Gm12254, Gm12792, Gm13081, Gm13092, Pramel61, GM13225, Gm13237, Gm13303, Gm13535, Gm14303, Gm14567, Gm14849, Gm17131, Gm17132, Gm17333, GM17555, GM17615, Gm18181, Gm18451, Gm19087, Gm1993,
Gm20736, Gm20768, Gm20823, Gm21064, Gm21292, Gm21778, GM21897, GM21962, Gm2244, Gm2389, Gm28042, Gm28362, Gm28583, Gm28814, Gm28969, Gm29159, Gm29218, Gm29474, Gm31663, Gm3252, Gm3500, Gm3636, Gm37102, Gm37515, Gm4083,
Gm4149, Gm42430, Gm42669, Gm42718, Gm42785, Gm42927, Gm43498, Gm43540, Gm43960, Gm44578, Gm44715, Gm45038, Gm4613, Gm4767, Gm5142, Zfp975, Gm5742, Gm5934, Gm6808, Gm7027, Gm7389, Gm7599, Potefam3d, Gm8151, Gm8226,
Gm8281, Rps27a-ps3, Gm8449, Gm8752, Gm8956, Gm9236, Gm9742, Gnaq, Gpat2, Gpx4, Gria2, Grk1, Grk4, H2-Q4, H2ac7, H2az1, Hagh, Hdc, Hddc3, Heatr3, Hexd, Hilpda, HIST1H2AP, Hmga1b, Hrnr,
Hsf2, Ifng, Ifrd1, Ift80, Iho1, Il10ra, Il13, Il1rl1, Il4, Il9r, Ildr2, Insr, Ipmk, Irf2bp2, Itga11, Jup, Kat6b-ps1, Kcnab3, Kcnq5, Khdrbs2, Klkb1, Klrg1, Kmt2d, Krt8, Lair1,
Ldlrad4, Lgals3, Lhx5, Lilrb4b, Lingo1, Lrat, Lrp2, Lrp4, Lrrc63, Lrrn4cl, Lsamp, Lzts1, Mad2l1, Magea8, Maoa, Map1lc3a, Map3k1, Map3k13, Map3k14, Mat2b, Mbnl3, Mcmdc2, Mdm4-ps, Mgat4a, Mgmt,
Micu3, Mis18bp1, Mptx1, Mrpl48, Ms4a4b, Msh4, Mug3-ps, Mxd1, Mycbp, Myo6, Myt1l, Myzap, Nat8f3, Nat8f6, Nav2, Ncs1, Ndnf, Neurl3, Nfkbia, Nfkbiz, Nim1k, Nipsnap1, Nkg7, Nlgn1, Nox4,
Npffr1, Npnt, Nr1h5, Nr4a1, Nuak1, Nudt16, Nup88, Nupr2, Nxpe2, Or4f56, Or10c1, Onecut1, Opcml, Orc3, Osbp2, Osgin1, P2rx7, Paip1, Palld, Pakap, Pam, Paox, Parva, Pax8, Paxbp1,
Pcdh10, Pcdhb22, Pcdhb5, Pdcd1, Pde1c, Pde6a, Pde7b, Pdpn, Penk, Phf24, Phgdh, Phkg1, Phlda1, Phxr4, Phykpl, Pigr, Pim1, Pkd1l1, Pkib, Plac8, Plekhh2, Pou1f1, Pou3f3, Ppm1g, Ppp1r15a,
Ppp2r3a, Prim2, Psd, Psg19, Psmd13, Pxdc1, Qpct, Rab31, Ramp3, Rbm4b, Rdh1, Rdh9, Rgs20, Rgs6, Rhbdf1, Rilpl1, Rnd3, RP23-35L23, RP24-560O24, RP24-96N12, Rpl12, Rpl31-ps4, Rps12l1, Rps27, Rrm2,
Rslcan18, Rtel1, Ryk, S1pr5, Sbf2, Senp7, Serpinb9c, Sez6, Sfta2, Sfxn4, Sik2, Slbp, Slc28a1, Slc2a2, Slc30a9, Slc34a2, Slc6a18, Slco2b1, Slfn9, Slitrk3, Smco4, Snrpd3, Snx7, Soat2, Sox5,
Sox9, Spag7, Spata16, Spcs3, Spink4, Sprr2a2, Srd5a1, Srek1ip1, Ssbp2, Ssr1, Stard13, Stra8, Sv2c, Swap70, Sycp1, Sycp1-ps1, Syt2, Sytl3, Sytl4, Tbata, Tbx21, Tekt3, Tfap2c, Thsd7b, Tle1,
Tmcc1, Tmeff2, Tmem229a, Tmem232, Tmem278, Tmem86a, Tmprss11d, Tnfaip3, Tnfsf18, Tnfsf8, Tns3, Tor1aip1, Traf5, Trib1, Trpc1, Tspan18, Txndc2, Txnl4b, Tyms, Uba1y, Ulk4, Upb1, Usp29, Vmn2r-ps133, Vmn2r31,
Vmn2r42, Vmn2r55, Vmn2r69, Vps35, Vps37b, Vps50, Vsx1, Wdr17, Wdr20rt, Wdr37, Wfdc12, Wscd2, Xcl1, Xlr4c, Zbtb18, Zc3h12a, Zc3h7b, Zfp354c, Zfp36, Zfp606, Zfp804b, Zfp964, Zmat1, Zfp691

Down-regulated or lower (498):
Dock10, Rgs1, Mc1r, Ctla4, GM21738, Rpl28, Il10, Lgals9, Ccdc141, Gm29216, Rps15, Rps6ka1, Chchd2, Cd3g, Ccnd2, Il16, Ankrd11, Ppia, Srgn, Calr, Itpkb, Rps2-ps10, S100a10, Tpt1, Gpr68,
Uggt2, Rpl4, Zfp457, Gimap4, Tmem50a, Uty, Crebbp, Thrap3, Cpa6, Ccr2, Zscan26, Oaz1, Ldb1, Tmsb10, Ypel3, Arhgef1, Wasf2, Sf3b1, Arhgdib, Arf6, Eif1, Srrt, mt-Co1, Gm13339, Rps10,
Rps23, Hnrnpa0, Tsn, Rps9, Calm1, mt-Nd5, Rps8, Pabpc1, Ppp6r1, Cd3d, Rnf214, mt-Nd2, Eef1a1, Rps21, Lcp1, Gabarap, H2-D1, Tmpo, Anapc2, Gapdh, Rpl27a, Wtap, Tsc22d4, Set, Atp2b1,
Thy1, Ift20, Maf, Sumo2, mt-Nd6, Hcls1, Sf1, Rpl22, Rpl3, Gnaz, Rpl7, Noct, Gimap3, Srrm2, Nfkb2, Ssh2, Trbc1, Rap1b, Bnip3l, Cd52, Rps15a, Hnrnpab, Prrc2c, Ywhab, Clk1,
Fmnl1, Rpl41, Atp5f1b, Fyb1, Il2rg, Hsp90aa1, mt-Cytb, Ppp2r5a, H2-Q7, Cdv3, Rps3a1, Nom1, Rps12-ps3, Havcr2, Ewsr1, Srsf3, Myh9, Hspa8, Rpl31, Ubc, Ywhae, Atf7ip, Rps27a, Sh3bgrl3, Anxa6,
Itga4, Gpx1, Gm15427, Ifngr1, Glrx, Irf4, mt-Co3, Stat1, Nopchap1, Klhl32, Kmt2a, Nmt2, Cfl1, Hnrnpa3, Glcci1, Foxo1, Rpl21, Tpm3, Hspa1b, Zmynd8, Frat1, Hipk1, Rps12, Nfatc1, Rps24,
Cdc42, Ptms, Trim8, Jun, Atrx, Llph, H2-K1, Rpl38, Sh3kbp1, GM10718, Ccr9, Lgals1, Rps2, Il6st, Picalm, Rps25, Ly6a, Pou2f2, Rpl35rt, Tm9sf4, Rpl32, Ptpn7, Tnfrsf1b, Gps2, Hnrnpa1,
Dnaja1, Nrip1, Celf2, Selplg, mt-Atp6, Rpl7a, Wnk1, Actr3, Asxl2, Serbp1, Capg, Vcp, Rps13, Ripor2, Ecd, Gm19202, Qars1, Eef2, Igtp, Plaat3, Myl6, Rpl13, Tcof1, Iqcb1, Rplp2,
Tsku, Eef1b2, Ahnak, BC005537, Hsd3b2, Cox6c, Gm10275, Laptm5, Grk2, Pnrc1, Tpr, Rack1, Stat3, Rpl24, Aup1, mt-Nd3, Chd4, Eif5a, Rps18, Resf1, Aebp2, Npc2, Pfdn5, Actg1, Myl12b,
Samhd1, Rpl18a, GM9864, Kmt2e, Rps11, Ppp2ca, Hdac7, Rps7, Sat1, Pak2, Pkm, Iqgap1, Rpl23, Icos, Rpl18, Gm12918, Hspa1a, Rpl30, Ankrd12, Jund, Gvin1, Actb, Mbnl1, Adprh, Cd3e,
mt-Co2, Trac, Rps14, Eno1, Rps20, Ywhaz, Ptprcap, Gm3755, Wdr31, Hsp90ab1, Gm2a, Gm9843, Lsm14a, Itgb2, Mapkapk2, S100a11, Rpl37, Mtpn, Rps23-ps1, Fth1, Zfp36l1, Gnptg, Lcp2, Ppp1ca, mt-Nd1,
Rpl11, Cap1, Ssh1, Ptpn22, Cd28, Scaf11, Rps6, Rabgap1l, Lck, Pafah1b1, Bcl11b, Prdx1, Serf2, Ptprc, H2-T23, Brd2, GM10801, Morf4l1, Cytip, Gm8355, Rps16, Emp3, Prkar1a, Itm2b, Cd53,
Tmbim6, GM11168, Ptbp3, GM21750, Pfn1, Hnrnpa2b1, Ppp4r3a, Gimap7, Gnai2, Itgb7, Smarca4, Aldoa, Arl5a, Fnbp1, Btg1, Gimap1, Papola, Lars2, S100a6, Sgip1, Cox7b, Tle5, Rps4x, Arhgap31, AW822252,
Tln1, Atf4, Hint1, Akap13, Ctsb, Pcbp2, Thg1l, Neb, Rac2, Cd247, Ikzf2, Mtrnr2l7, Rps3, Capzb, Syt11, Atxn1, Tubb5, Prg4, Prickle2, Rpl34, Myl12a, Cd47, Csde1, Rps19, Gm4034,
Ube2d3, Rpl36, H3f3b, Angptl2, GM15662, Rpl13a, Rplp1, Rbm25, Rpl10, Npm1, Rpl19, Rpl8, Tmppe, Gm15515, Arpc2, Cotl1, Ptma, Cdk6, GM10722, Sfpq, Fyn, Dpysl2, Coro2a, Nfkbib, Klf6,
Rhoa, B2m, Uba1, Rpl36a, Map4, Cd2, Tma7, Elob, Ubb, Cnbp, H3f3a, Hspe1, Tuba1b, Trib2, Sympk, Sema4d, Klhl40, Rpl5, GM10719, Vars1, Rpl26, Jak1, Rpsa, Ybx1, Rock1,
Tecpr1, Arhgap45, Gnb1, Chd3, Hsph1, Gm15807, Socs1, Cox8a, Gm7536, Klf13, Hnrnph2, Rpl37a, Chpt1, Rps5, Lsp1, Trim2, Msn, Sdf4, GM10040, Shisa5, Gbp4, Odc1, Gm28438, Ftl1, Nsa2,
Mllt6, Pcbp1, S100a4, Tmsb4x, Nop53, Rpl15-ps3, Cnn2, AC149090, Rbm3, Ca3, Ppib, Ets1, Tacc1, Ddx5, Ubl3, Inpp4b, Vasp, Rplp0, Rpl14, GM10721, Ighm, Coro1a, Brd4, Rac1, Srpk1,
Tap1, GM10717, Lrtm1, Nktr, Hmgb1, Fxyd5, mt-Nd4, Cd44, Nt5e, Ncor1, Erdr1x, Dock2, Baz1b, Cnppd1, Il2rb, Mdfic, Arhgdia, Rpl6, Rbm39, Macf1, Phip, Actr2, Ucp2, Arl4c, Luc7l2,
Ly6e, Rpl9, Rpl27-ps3, Lbh, Calm2, Il2ra, Fgl2, Vim, Snrnp70, Trbc2, Rgs2, Rpl17, Nol7, Gm10288, Son, Psmb8, Srsf11, Gm29013, Arpc5, Bmp2k, Gm15500, Zbtb44, Hnrnpu

Gene list: Nrp1neg Colonic lamina propria Knockdout GSE71304
Study: GSE71304
